Gene list: CPC001 PC3 24H-pd 166793-10.0
Species: Homo sapiens
Database: Enrichr library LINCS L1000 Chem Pert
Set type: genes differentially expressed after treatment with a drug or compound
Resource: https://clue.io/

Up-regulated or higher (33):
ZP2 ASPN ADRA1A ZNRF4 CLEC16A MKNK1 COPZ1 CUL3 DDB1 DKC1 CCNC ABI2 EGFR FAM131B CDC42EP1 IL16 STX1A DNAI2 ABHD6 LAPTM4A EXOSC4 ATP6V0C EIF2B3 BCL6 CDK1
TAFAZZIN MFNG CD86 APOF ALPG NMT1 DUSP7 CD4

Down-regulated or lower (16):
- ALDH3A2 (aldehyde dehydrogenase 3 family member A2)
- ASS1 (argininosuccinate synthase 1)
- ATAD2 (ATPase family AAA domain containing 2)
- BMP15 (bone morphogenetic protein 15)
- C6 (complement C6)
- CALCB (calcitonin related polypeptide beta)
- CELSR3 (cadherin EGF LAG seven-pass G-type receptor 3)
- CH25H (cholesterol 25-hydroxylase)
- CYP51A1 (cytochrome P450 family 51 subfamily A member 1)
- EPOR (erythropoietin receptor)
- GUCY1B1 (guanylate cyclase 1 soluble subunit beta 1)
- LILRB3 (leukocyte immunoglobulin like receptor B3)
- PPWD1 (peptidylprolyl isomerase domain and WD repeat containing 1)
- SATB1 (SATB homeobox 1)
- SLC14A2 (solute carrier family 14 member 2)
- UBE3C (ubiquitin protein ligase E3C)
